Set: LIVF001-007
Species: Homo sapiens
Database: Enrichr library LINCS L1000 Chem Pert Consensus Sigs
Set type: genes differentially expressed after treatment with a drug or compound
Resource: https://maayanlab.cloud/sigcom-lincs/#/Download

Up-regulated or higher (245):
DUSP5, APOA2, DNMT3B, FXYD2, THBD, MDFIC, MAFB, ACKR3, DMXL2, MAGEF1, DHRS2, PIK3CD, ELMO2, ADGRG2, ACSS3, FADS1, HSD17B2, TRIB3, RREB1, FBXO11, ITK, BEX3, CD300A, ATP1A1, CAV1,
SLC6A14, MPP1, TESC, SCG5, TNFRSF21, UROD, SCD5, AKR1C1, CITED2, SLC25A37, EPS8, ITGB1BP1, JADE1, IDO1, DLD, PELO, TIMM22, PKP1, SLC24A3, ZNF512B, STUB1, SCGB2A1, NOTCH3, CCT6A, ACTN4,
IMMT, CLU, PPBP, UTP3, BLVRB, MAGEA3, PRKCQ, FOXG1, ISOC1, FCGBP, TMT1A, DNASE1L3, NELL2, TCF7, NANOG, CD44, PARP2, IL2RB, MTCL1, GBP1, ABCC5, ACAT2, MAGEA12, NAMPT, JCHAIN,
TREM1, TTR, SELENBP1, UBR7, PCDH17, AFP, ASNS, CFTR, ARL4A, MCL1, PLK2, CD8A, ANKRD27, SALL2, ADA2, PBX1, SERPINA1, CSF2RB, JMJD6, KLRB1, AMIGO2, NCF2, YME1L1, MPC1, PFN2,
RNF144A, KYNU, RBPMS, TATDN2, HBD, BMP4, IPO13, C3, PLEK, ENTPD1, PVALB, NOVA1, IGFBP1, S100A8, SLC20A1, SCGB2A2, MAGEA4, PPT1, PF4, CBR3, P2RY13, TYROBP, BCL11B, TSPAN12, DHCR7,
CEACAM5, PHIP, GADD45A, ACSL1, GSTA4, HERPUD1, PCM1, ZFPM2, NEUROD1, KLK1, PIK3C2B, LPIN1, SELPLG, MARCKS, DLC1, CXCL9, IRS1, IL2RG, UCP2, MYBL1, LETM1, HLA-DQB1, ABHD6, AHSP, SNCA,
CD36, CTSC, RUNX3, FGG, ADGRG6, HIPK1, MFGE8, CYP26B1, GLUL, DNMT3A, PHLDA1, GPX2, ADI1, ITPRID2, CHMP6, ANXA6, NKG7, AKR1B10, PRF1, CYREN, LY75, CCL5, ICAM2, MYLK, PADI2,
VTCN1, LIN7A, IGFBP5, TRAPPC3, GCLC, MAGEA1, GCH1, SEMA4C, PLIN2, PLS3, PLTP, TNFAIP3, TUBA1A, CST7, TENT5A, CPVL, FOXO1, SELL, RRS1, CD96, DIPK1A, DHDDS, ERAP2, ALB, IGFBP2,
APOBEC3B, SERPINI1, GCLM, APOC1, ADGRE5, FAM117A, IFI30, NDUFB2, IL32, GNAQ, CYP4B1, APMAP, CP, C4BPA, DCUN1D4, LYZ, CEACAM6, ENPP1, RDX, TYRP1, MYH10, KRT10, HACD3, HNRNPH1, CALML3,
FST, GK, NPY1R, FYB1, AHSG, NDUFB1, TFPI, ERAP1, PIP4K2C, TSPAN13, CNOT4, TMEM158, CA12, MMD, PSMC4, TFPI2, UBE2G2, NTS, S100A12, FGA

Down-regulated or lower (247):
KLK6, KMT5B, NR1H2, S100A2, CTBP2, RAB4A, SHTN1, STMN2, MOK, NUP58, FOXC1, MSMB, ERG, CUX2, ENC1, GPM6A, PDGFD, EYA1, ID3, NXT2, TRIB2, CXCR4, CORO1B, NPTX2, GOLM1,
IGFBP4, WFDC2, PLCB1, PTPRE, COL14A1, MICAL3, TACSTD2, ARPP19, CXCL2, RGS10, KLK2, SPINT2, SRC, MMP12, EMCN, ADH5, LPAR6, LGALS3, CRYL1, ELF3, MYB, IL1A, ENG, AMACR, PDZK1,
IGF1, ANPEP, SCRG1, RAC2, RYBP, CD52, C1QTNF3, CYP2J2, TLE1, TMEM100, SHLD2, PDZK1IP1, TAF1D, ADIRF, IL17RB, ANXA5, CSGALNACT1, FSTL1, PTGIS, CD81, CYBRD1, RBKS, DEPTOR, MAF, NEFH,
SHOC2, MICAL2, QSOX1, GDF15, PGAM1, IL1R1, P4HA1, HSPB8, GSTP1, NDNF, NUPR1, SPP1, SPATS2L, QPCT, KCNN2, TENM3, EFNA1, RNMT, SOSTDC1, FAIM2, IRX5, SCP2, TSPAN8, SPOCK1, MYOF,
CH25H, CDH3, PRSS8, RUNX1, IL13RA2, TIAM1, MAFF, CCK, CSRP1, PRDX1, CTNND1, BIK, NEK7, MAP7, SC5D, PLAT, FN1, SLC16A4, SERPINA3, PPP4R1, GLT8D2, OAT, APOD, LTF, TMPRSS2,
DLX2, LGR5, PLPP3, CHST15, SOX9, CKAP4, THSD7A, TSPAN1, CRYBG1, IFIT1, LIPG, CST6, CYP1B1, AZGP1, MYBPC1, SDC4, HAT1, TM9SF3, SLC27A3, EPB41L3, LAMC2, TMEM123, COLEC12, RAB13, PDZRN3,
CBR4, NUSAP1, WIF1, PPP3CA, BMPR1A, SORD, GALNT3, HES1, TMC5, TGIF1, KRT7, SLC5A6, ALDH1A3, TRPM4, HOXC6, HNRNPH2, KRT14, CDC42EP3, OAZ3, INHBA, ELK3, ASPA, AKAP12, CXCL1, AK4,
APLP2, MXI1, SPINT1, CDS1, EGR3, MN1, PLAU, DUSP10, EHD3, GPX1, LEPROT, LOX, SLF2, FBLN1, SLC44A4, KLK3, IGFBP6, NKX3-1, ZNF423, ADD3, SEMA3B, BIRC2, HS3ST1, AGPAT5, SLC30A1,
LGALS1, S100A7, GMPR, FZD6, BZW1, CLDND1, ANXA2, CYTL1, OAS2, TGM2, SORBS2, TNFSF10, ZDHHC6, FGF13, BACE2, DCN, ACOT7, ST14, FHL1, OGN, SST, ZBTB18, DIXDC1, BAALC, MET,
NPY, RAB25, SERINC5, FBP1, ABAT, DMXL1, RHOBTB3, SLC1A1, GALNT7, CCL20, HNMT, S100A6, LPAR2, SLC6A1, TBX3, PLA2G2A, EIF3A, PRDX3, IFITM2, SPRR2B, GLUD1, TIMP1
